LGR4 knockdown 96h HA1E
Homo sapiens, Enrichr library L1000 Kinase and GPCR Perturbations

Set type: genes differentially expressed after knockdown, knockout, mutation or overexpression of the named gene
Resource: https://clue.io/

Up-regulated or higher (300):
A4GALT, ABCA11P, ABCC9, ACACB, ADAMTSL4, ADAT1, AGGF1, AKAP8, ALPK1, AMN, ANGPT2, AP3B1, AP3S1, APBB3, APIP, APOC1, APOL2, ARMH3, ASAH1, ASCL3, ATP2B1, ATP4A, ATP9A, BBS9, BMP3,
BRS3, CACNB2, CASS4, CAT, CBFA2T3, CCDC69, CD177, CD300C, CD68, CDC45, CDK1, CELA2B, CGGBP1, CHST5, CLPS, CNGB1, COL5A3, COQ4, CROCC, CROCCP3, CRYBB1, CRYZL1, CSH1, CSHL1, CSTA,
CYP2B7P, CYP2R1, DAO, DAPP1, DBF4B, DBT, DCSTAMP, DEPDC5, DHDDS, DHX15, DHX8, DKK4, DNAJC4, DNASE1L1, DRD3, DYNC2I1, DYRK1A, ECH1, EDDM3B, EIF3H, ELL, ELMO3, EMX1, ENTPD3, EPHA1,
EPS15L1, ESRRA, F13B, FBXL18, FBXW4, FGF21, FGF22, FHL5, FICD, FLJ20712, FLT1, FOXL1, FOXO4, GABRQ, GAD2, GAST, GATC, GFRA2, GM2A, GML, GNAO1, GNB5, GP9, GPR132, GPR21,
GPR63, GPRC5D, GREM1, GUF1, H2BC12L, H2BC6, H3C8, H4C7, HADH, HAL, HAO1, HEATR6, HEY1, HNF4A, HS3ST1, HSP90B1, IFIH1, IFNA4, IFNW1, IL1RAPL2, IL9R, INTS3, KATNIP, KCNAB2, KCNG1,
KCNJ4, KCNJ5, KIAA0509, KIAA1614, KIF22, KIR2DL1, KIR3DL3, KLHL24, KNOP1, KXD1, L3MBTL1, LCN2, LGR4, LILRB5, LLPH, LMAN2, LOC100130741, LOC220077, LOC647070, LOC729164, LOC92249, LYRM9, MAML3, MAPK8IP1, MASP1,
MCM4, MMP13, MMP15, MMP2, MPI, MRNIP, MRPL28, MTFR1, MUM1, MYO1F, NAA40, NADSYN1, NCAPH2, NDUFA8, NFKBIE, NKX2-5, NOD1, NOL11, NOVA2, NPC1, NPRL2, NQO2, NUDT3, OBSCN, OGA,
OPRK1, OR10H3, OR1E1, OR2C1, OSBPL2, OTOF, P4HB, PANK4, PARD6A, PCDH12, PCDHA10, PCSK1N, PDYN, PECR, PHAF1, PHLPP2, PIDD1, PIGP, PKLR, PLAAT2, PLEKHM2, PNLIPRP1, POLR1B, POLR2J4, POM121,
PON1, POU3F3, PPARD, PPP4R2, PPY2P, PRAMEF12, PRKCG, PRL, PRTN3, PRUNE1, PRX, PSME4, PTPN1, RAB33A, RAB35, RADX, RALGDS, RENBP, RTEL1, RTL10, RXRG, S1PR2, SCIN, SDS, SEC14L5,
SELL, SENP7, SETD1B, SGSM2, SGTA, SH3BGR, SIX5, SLC16A8, SLC1A7, SLC25A40, SLC9A2, SLCO3A1, SMAD9, SMC3, SNTG2, SOCS7, SRR, SRRT, ST18, ST6GALNAC2, ST8SIA4, STMN3, SUGP1, SYNJ1, TACO1,
TACR1, TAOK1, TAOK3, TAP2, TAS2R13, TBCC, TFAP2C, THAP3, THOC2, TIMP2, TMSB10, TNFRSF10D, TNFSF15, TRAF3, TREH, TRPV5, TRPV6, TTC39A, TTLL5, TUSC3, UGT2B17, UNC45A, USP27X, VDAC3, VENTX,
VPS35L, VSIG4, WDR19, WNT1, WT1-AS, WWC3, XPC, YWHAH-AS1, ZC2HC1C, ZC3H7B, ZFHX2, ZFPL1, ZMYM1, ZNF10, ZNF136, ZNF175, ZNF224, ZNF235, ZNF33B, ZNF480, ZNF544, ZNF571, ZNF688, ZNF778, ZNF79

Down-regulated or lower (300):
AARS1 ABCC4 ACOT9 ACSF2 ACTR1A ADAM9 ADAMTS5 ADGRL1 ADI1 ADIPOQ ADSL AKAP6 ANAPC13 ANKZF1 AP2S1 AP4S1 APEX1 AREL1 ARL1 ASB1 ASIC3 ATF6B ATP2C1 ATP6V0E1 BICD2
BID BLVRA BMP1 BPIFA1 BPNT2 BUB1 CACNG1 CAMK2G CAPZA2 CARHSP1 CCN1 CCN2 CD19 CD44 CD5 CD9 CDC25B CDKN2B CDKN2D CEMIP2 CEP162 CHMP4A CHPT1 CHST3 CLASP1
CLCA2 CLDN9 COL6A1 COPB2 CORO1B CPS1-IT1 CPSF4 CSNK1E CSNK1G2 CYCS CYP2A7P1 CYP2W1 CYP4F8 DBR1 DCBLD2 DCTN2 DDX18 DDX47 DENND5B DIPK1A DIS3 DNAJC11 DNAJC9 DNM1 DNTTIP2
DOCK5 ECEL1 EEF1G EFNA3 EHBP1L1 EIF2AK1 EIF3D EIF5B ELOA EPB41L2 ERG28 EXOSC9 FAM110D FAM131B FCHSD2 FGF17 FILIP1L FLNA FOSL1 FOSL2 FOXE1 FZR1 GABRG3 GMEB2 GOLT1B
GRIK3 GYS1 HEXIM1 HIC1 HIF1AN HOXA11 HOXA7 HSD17B10 HSPA4 HTN3 HTR1F IDE IFNA10 IGF2BP2 IL21R IL36R IP6K2 IPO5 ITGB5 KCTD2 KIAA0586 KLF8 KLHL29 KMT2D KRCC1
LASP1 LBR LOC157627 LOC646934 LPCAT3 LPP LRCH4 LRP10 LRRC20 LRRC75B MAFB MAP3K4 MARK4 MAZ MEIS3P1 MFAP3 MICAL1 MINAR1 MKRN3 MMP11 MNMIP1 MPZL1 MRC2 MRE11 MRPL35
MRPL52 MRPS22 MTMR8 MVD MVP MYC MYD88 MYOM1 NAA60 NCAM2 NCKAP1 NDUFA13 NGFR NIF3L1 NKX2-8 NOAZFP NUFIP1 NXN NXPE3 OGG1 OGN OR7E24 ORMDL2 PAK4 PDK3
PDLIM7 PDZRN4 PEX16 PEX19 PFDN6 PFKFB4 PICALM PIGC PIP4K2C PITPNA PKD1 PLCG1 PLP2 PNPLA2 POFUT1 POLR3D PPIB PPME1 PPP3CB PRCP PRDX6 PREP PRKCSH PRMT2IP PRR13
PXN R3HDM4 RAB3GAP1 RAB3IL1 RAB4A RAB5A RAD54L2 RAE1 RBMX2 RETREG2 RGCC RHBG RHOF RNF2 RNF208 RNF8 RNPEPL1 ROS1 RPL14 RPL19 RPL27 RPL3 RPL4 RPL7 RPS13
RPS6 RRM2 SALL1 SCARA3 SCGB1D2 SCGB2A1 SCN1B SDC1 SETD2 SF3A2 SFRP5 SINHCAF SLC15A2 SLC25A44 SLC35A2 SLC35E2B SLC38A1 SLC39A14 SLC4A7 SLC52A2 SLC7A6 SLC9A5 SLITRK2 SMAD2 SMAD4
SNX5 SORBS3 SPRYD7 SPTAN1 SREBF2 SRF SSR1 ST3GAL5 ST8SIA2 STMN1 STX4 SUPT6H SYNC TAAR5 TBL1Y TCL1A TIMP1 TLK1 TM9SF3 TMEM115 TMEM126B TMEM185B TNFAIP2 TP53I3 TPRA1
TRAM2 TSPO TTPA TUBA4A UBE2I UBE3A UBE4B UBL4A UQCR10 USP16 USP8 VANGL1 VAPA VCL WDR43 WDR44 WDR82 XPO4 XRCC5 ZBTB32 ZBTB39 ZBTB7A ZNF3 ZNF324 ZNF506
